CRCGN016_MCF10A.TP53.M_24H:I09
Homo sapiens, Harmonizome dataset Carcinogenome Chemical Perturbation Carcinogenicity Signatures

sulfafurazole 11.22 um perturbation at 24 h in MCF10A.TP53.M (Carcinogenome)

Set type: small molecule perturbation
Association: gene-small molecule perturbation associations by differential expression of gene following small molecule perturbation
Measurement: gene expression by L1000 assay

Increased expression (12):
- COMP (cartilage oligomeric matrix protein)
- NOTCH1 (notch receptor 1)
- LGMN (legumain)
- SNAP25 (synaptosome associated protein 25)
- ACAA1 (acetyl-CoA acyltransferase 1)
- CNRIP1 (cannabinoid receptor interacting protein 1)
- CBR4 (carbonyl reductase 4)
- ST3GAL5 (ST3 beta-galactoside alpha-2,3-sialyltransferase 5)
- GET1 (guided entry of tail-anchored proteins factor 1)
- SLC25A15 (solute carrier family 25 member 15)
- WIF1 (Wnt inhibitory factor 1)
- CCP110 (centriolar coiled-coil protein 110)

Decreased expression (11):
TIMM9 CNDP2 HMG20B CCDC86 TLK2 TMEM260 PIH1D1 GREB1L GDF15 CUTA CLDN15
